Set: BDKRB2 knockdown 96h HEPG2
Species: Homo sapiens
Database: Enrichr library L1000 Kinase and GPCR Perturbations
Set type: genes differentially expressed after knockdown, knockout, mutation or overexpression of the named gene
Resource: https://clue.io/

Up-regulated or higher (300):
A4GNT ABCA5 ABCC10 ABCD4 ACSL6 ADAM18 ADAM22 ADAR ADAT1 ADGRV1 ADH5 AFF2 AHSA1 ALPI ANKS1B ARHGAP26 ARHGAP28 ATP8B1 ATRX ATXN3 ATXN3L BAZ2B BBS9 BCKDHB BPESC1
BTG4 C17orf75 C1orf54 C2orf68 C3AR1 C3orf36 CA7 CACNA1G CASP10 CCDC144A CCDC33 CD80 CDC123 CDH9 CDHR1 CDK2AP2 CDKL5 CEP152 CERNA1 CFAP46 CFAP70 CHAT CNOT4 CNTN5 COL5A2
CRYBA4 CT62 CTIF CXXC4 CYLC1 CYSLTR1 DAGLA DBF4B DCAF1 DCAF13 DCAKD DDR1-DT DDX4 DKFZP547G183 DLG5 DMC1 DNAJC28 DOC2B DPF3 DRD3 DRP2 DUSP21 DYNC2I1 EFCAB6 EIF2AK2
EIF4E ELOC EPS15L1 FAAH FAM182B FAM20B FAM224A FCAR FGF21 FHL5 FLJ11292 FSHR GALR2 GAP43 GARNL3 GC GDNF GLRA3 GNL3L GOLGA8H GPALPP1 GPATCH4 GPLD1 GPR3 GPR50
GRK4 GRM7 GSG1 GSTCD GUCA1A H2BC15 H2BC4 HAND1 HCCS HHIPL2 HLA-DRA HMGB3 HOXB5 HOXC11 HRH4 IARS2 IFIT2 IFNA2 IFNA5 IFT54 IL3 IL33R IMPG1 ITFG2 IZUMO4
KAT6B KCNIP1 KCNQ2 KDM5A KIF16B KIF25-AS1 KIR2DL4 KIR2DL5A KLHL28 KLK15 KRT12 L3MBTL1 LARS1 LAS1L LETM1 LHFPL6 LINC01558 LINS1 LOC100130331 LOC100130741 LOC100134713 LOC389906 LOC647070 LOC80054 MAGEB3
MAP2K4 MAP3K3 MAPK4 MARK3 MBOAT7 MED9 MEP1A MGC13053 MGC4859 MRE11 MRFAP1L1 MRPL13 MYO9B NCLN NEUROG1 NEUROG3 NIPBL NOX3 NPHP1 NPY2R NR6A1 NXF2 OCM2 ONECUT1 OR10C1
OR1E1 OR7A10 OSM P2RX2 PAPPA2 PAX1 PCDH11Y PDC PFKM PID1 PITPNM3 PLA2R1 PLCH1 PLEK PMCHL1 PNLIPRP2 PNN POLH POU2F2 POU3F1 POU4F3 PPP1R3A PPY2P PRM1 PRPF4
PRR14L PSG2 PTH PURG QPCTL RAD52 RAPGEF2 RAPGEF4 RBM48 RFX3 RPL23AP32 RPL9 RPS3A SCGN SCN11A SCN8A SEC14L3 SEMA3D SH2B2 SHCBP1L SLC17A4 SLC22A14 SLC25A17 SLC25A3 SLC26A10P
SLC28A3 SLC4A10 SLC5A5 SLC6A1 SLC6A5 SLC7A10 SMIM8 SNRPB2 SOCS7 SPATA1 SPN SREK1 SSTR4 SUGP1 SYF2 TAPT1 TAS2R9 TBX10 TCF25 TERF1 TEX15 TEX28 TGS1 THAP9 THRAP3
TIMM17B TMEM184C TMEM8B TNFRSF13B TNFRSF4 TNFSF11 TOB2 TP63 TRAP1 TRAPPC10 TRAPPC6A TRAV8-3 TRIM10 TRIM66 TSBP1 TTC19 TTLL5 TTTY2 TUBA4B TUBGCP4 TXLNG UBE2K UBQLN4 UNC5C VGLL3
WDR7 WDR73 XIAP XPNPEP3 YWHAH-AS1 ZC3H4 ZFHX4 ZFP2 ZNF132 ZNF133 ZNF157 ZNF160 ZNF180 ZNF214 ZNF23 ZNF254 ZNF33B ZNF343 ZNF355P ZNF471 ZNF512B ZNF695 ZNF770 ZNF839 ZW10

Down-regulated or lower (300):
PCSK6, PLEKHM2, MRPS18A, CPEB3, PIDD1, DAG1, PPP1R11, MISP, IKBKE, SPSB3, DSTYK, RNASEH2A, TSSC4, IDI2-AS1, DAZAP2, GALNT2, ZNF385D, ENG, KAT6A, SNRNP35, SHBG, SLC10A3, MECP2, SOX1, ARHGAP12,
HIP1R, TUBD1, PTDSS2, WNT16, MAP4, FN1, NXN, JMJD6, UPK3A, KIF20B, FHL3, HDAC5, C2CD2L, PSMD1, ZNF75D, SLC26A1, SFI1, ANK1, VILL, IDH1, SMAD9, TRIB1, PHF2, GYPE, ZNF783,
KRT35, OGG1, TCHH, ZNF280A, NDRG3, ADI1, RPL22, BMP10, HPRT1, RIPK2, GLB1L, NPAS2, ARHGEF10L, MRPL40, PUS1, MTHFD1, YIPF2, PTBP3, ZNF322P1, KMT5A, PFKL, MAP7D1, PYCR1, PRKAG2, METTL25B,
SC5D, CHST8, CDH15, HAX1, HAUS7, GORASP2, AURKA, GNG10, DHX29, THAP11, OR3A2, RPL13, ATRAID, R3HCC1, COPS7B, RS1, PLEKHH3, SMARCA2, SLC35F6, KSR1, EFEMP2, IFNA17, OAS1, BARD1, AQP5,
CFAP410, ANKRD2, ARHGAP45, UBL4A, SLC5A2, SUPT3H, TANK, CYREN, OPTN, C13ORF41, XRCC3, HSPB2, GSTM4, GALNT10, KIAA0586, NPPA, MADD, LUC7L2, PACC1, RPS6KB2, GNAI3, LAMP2, UBR4, TBC1D29P, TMEM80,
PSEN2, TUBA1A, ENTR1, BRPF1, EIF2B5, MAFK, GNA11, NAT9, LIME1, ADGRL1, NENF, EPCAM, MYO1E, MTHFR, PTPN11, DOP1B, C1orf159, FAT1, ARID4B, ANAPC1, KCTD2, PTPRJ, NPPB, DYRK1B, SCNN1G,
DNM2, APEX1, HIRIP3, LDOC1, DTX4, WNT8B, CACNG1, TRAF2, AVP, MED20, SLC17A2, PDGFB, EMSY, TADA3, GATA1, MYDGF, UBTD1, PRKCA, OSGIN2, SIPA1, ADAM10, MTHFS, SMAD3, POLR2J2, FGF6,
TTC9, PLD1, EIF1, EXOSC9, NAGLU, H3C6, HTR6, IHH, IGH, SLC11A2, LAMA5, ASAP3, VPS16, PHTF2, APBA3, TRAM2, LRP1, MORC4, SKAP2, TRPM2, LOC400084, GALK2, INKA2, KIF1C, CSTF1,
E2F6, HTR1D, ZNF771, DCUN1D2, TRAPPC3, INSRR, GPR176, RRBP1, DHX38, RBMX2, SNAPC5, KRT8, UNC93A, RGS9, POLG, RENBP, TACSTD2, GLE1, RECQL4, RFC2, ATR, DDR1, MIA2, CEMP1, SGF29,
AARS1, PSMD2, GNAS, GLRA1, COL18A1, PXN, STAG1, APOBEC2, APBA1, S100A13, NAV2, SEC13, CCDC82, CXCR3, NOL8, ASF1B, TINF2, PLA2G10, RANGAP1, CEACAM21, SUN2, JPH2, MIR600HG, KIAA0040, MTMR12,
INAVA, GLS, CABP2, PLAUR, MRPS14, MRM1, BLVRA, RERE, NPHS2, ZDHHC18, TMEM248, ASPSCR1, ATXN8OS, SH3BGRL3, TBX4, NUDT7, RBM12B-AS1, AMN, NOS3, MIIP, MYOD1, CRHR2, ZBTB22, DHRS12, SMAD6,
PRMT2, PCBD1, RASA3, GUCY2F, KIFBP, VPS13D, PPP1R15A, LYRM9, MKRN2, DRD4, UCP3, MAP1B, GDF15, CNKSR1, MTMR1, PAK4, HDLBP, AZGP1P1, CYP27A1, CYP2C19, SMAGP, MXD3, EEIG1, MYO1F, STUB1
